GSE171352 2 V 3 GLUCAGON HUMAN
Homo sapiens, Enrichr library RummaGEO DrugPerturbations 2025

Study: GSE171352
Set type: genes differentially expressed after treatment with a drug or compound
Resource: https://rummageo.com/

Up-regulated or higher (602):
ABCC3, ABCC6, ABHD11, ACADL, ACOT9, ACTN2, ADAM7, ADAM9, ADAMTS1, ADAMTS17, ADAMTS19, ADAMTS3, ADAMTSL3, ADD2, ADGRE5, ADGRG6, AFMID, AGO4, AHNAK, AJAP1, AJUBA, AKAP13, AKAP7, ALDH3A2, ALPK1,
ALS2CL, AMOTL1, AMOTL2, ANG, ANGPTL4, ANKDD1A, ANKRD10, ANO6, ANPEP, ANXA2, ANXA3, AOX1, APEX1, AQP8, ARAP2, ARHGAP28, ARHGDIG, ARHGEF10, ARL5B, ASAP2, ASTN2, ATP11B, ATP11C, ATP4A, ATP8B1,
AZGP1, B3GALNT2, B4GALNT2, BAIAP2L1, BARX2, BAZ1A, BCAN, BCAT1, BDKRB2, BICC1, BICDL2, BLNK, BMAL2, BTNL9, C11orf91, C13orf46, C19orf33, C1orf198, C3orf52, C5, C6orf132, CA9, CADPS2, CAPN12, CAPN6,
CARHSP1, CASP4, CASP8, CATSPERB, CBX2, CCDC50, CCDC9B, CCN2, CCNO, CD19, CD24, CD2AP, CD44, CD9, CDC42EP1, CDC42EP5, CDCA7L, CDK18, CEACAM16, CEBPD, CEL, CELA2A, CELA3A, CELA3B, CFAP221,
CGAS, CGNL1, CHAF1B, CHML, CHRD, CHST15, CLCF1, CLDN1, CLDN24, CLDN4, CLIC4, CLMN, CLPS, CLPSL1, CNN2, CNN3, CPA1, CPA2, CPA4, CPB1, CREB5, CRYBG1, CRYBG3, CSRP3, CTBP2,
CTNND1, CTRB1, CTRB2, CTRC, CTRL, CUZD1, CXCL12, CYB5A, CYB5R2, CYP2E1, CYTH1, DAGLB, DCDC2, DDI1, DEF6, DGKA, DHRS3, DIPK1C, DLX4, DNAH11, DNMBP, DOC2B, DOCK5, DOCK8, DPEP1,
DSC3, DUSP12, DUSP4, DUSP9, EDN1, EFEMP1, EFNA1, EFNA4, EGF, EGFR, EHD4, EIF2D, EIF3C, EIF3I, EML4, ENAH, EPHA2, EPHB6, EPS8L1, ERBB2, ERLN, ERP27, ESR2, ESYT3, ETS2,
EVC2, EXOSC5, EXT1, EZH2, FAM107B, FAM110C, FAM13A, FAM149A, FAM229A, FGD3, FGF10, FGF13, FGFR2, FHIP1A, FILIP1L, FLRT2, FMNL2, FRAT2, FREM1, FRMD5, FRRS1, FUNDC2, GALK1, GAS2L3, GATA2,
GATC, GATM, GCSAM, GDF10, GDPD5, GFI1, GGT6, GIPC2, GNPNAT1, GP2, GPR161, GPRC5A, GPRIN2, GPT2, GRHL2, GRIK1, GSC, GUCA1C, HDAC7, HEATR1, HGFAC, HHLA2, HLA-DRB4, HNF4G, HNRNPH1,
HOMER2, HOXA10, HRNR, HTR3A, HUNK, ID2, ID3, IDH2, IER2, IFITM2, IFNAR1, IFNAR2, IGF2BP2, IGSF9, IL15RA, IL17RD, IL4R, IMPA2, INAVA, INSIG2, IQGAP2, ITGA2, ITGA6, ITIH4, ITPRIPL1,
IZUMO1, JCAD, KALRN, KANK4, KANSL1, KCNH8, KCNJ5, KCNK6, KCNN2, KCTD15, KCTD16, KDELR3, KIAA1217, KIF21B, KIF25, KLK1, KRT17, KRT18, KRT19, KRT7, KRT8, KRT80, LARGE1, LBR, LGALS12,
LGR4, LHFPL2, LIFR, LIMD2, LNX2, LPAR3, LPCAT2, LRIG3, LRRC75B, LRRK1, LRRN4, LYN, MACC1, MAGEC3, MALL, MAN2A1, MAP3K1, MAP3K20, MAP3K21, MAP3K5, MAT2A, MATN4, MBOAT1, MCCC1, MCM7,
MERTK, MGLL, MGST1, MICA, MKNK1, MLKL, MMACHC, MPST, MPV17L, MTAP, MTR, MTUS1, MUC6, MYC, MYO1B, MYO1E, MYO5B, MYO5C, MYOF, MYPN, MYRIP, NAALADL2, NABP1, NBPF10, NCEH1,
NDRG1, NECTIN4, NEDD4L, NEK6, NETO2, NEURL3, NEXN, NFIA, NFIB, NFKBIA, NFKBIZ, NGEF, NLN, NMT2, NOP53, NOTCH2NLB, NR5A2, NR6A1, NTRK2, NUP107, NUP160, OCLN, ONECUT1, OR51I1, OSBPL1A,
OSBPL5, OSMR, PABPC4, PAG1, PAN3, PAQR4, PAQR5, PARD3, PARD6B, PARP4, PATJ, PAX9, PBX1, PCSK5, PDCD4, PDE11A, PDGFC, PDIA2, PDLIM3, PEAK1, PEAR1, PGGHG, PGM1, PHYHD1, PITX3,
PKHD1, PLA2G1B, PLEKHA8, PLEKHG1, PLEKHJ1, PLEKHN1, PLIN4, PLIN5, PLPP6, PLS3, PLTP, PMP2, PNCK, PNLIP, PNLIPRP1, PNLIPRP2, PPFIBP1, PPP2R3A, PPP3CA, PRDX5, PRKAA2, PRKD1, PRKG1, PROM1, PRPS2,
PRR33, PRRG4, PRSS2, PRSS3, PRSS58, PRSS8, PSD3, PSG11, PSG2, PTF1A, PTMA, PTPN12, PTPN14, PTPRK, PUDP, PWWP3B, PYGL, QKI, RAB9A, RAMP1, RASEF, RASGRP3, RASSF3, RASSF9, RBM46,
RBP1, RBPMS, RCC1, RDH13, REG1A, REG1B, REG3G, REST, RETSAT, RFPL4A, RHBDF1, RHCG, RHOC, RHOU, RHPN2, RIPK2, RNASE3, RNF113B, RNF122, RNF217, RPL18A, RPL9, RPS19, RPS26, RXFP4,
RYK, S100A10, S100A14, SACS, SAMD7, SAV1, SEMA3B, SERBP1, SERINC4, SH2D3A, SH2D4A, SH3BP2, SH3BP4, SH3D19, SH3RF2, SHANK2, SHISA2, SIX5, SLC10A6, SLC16A7, SLC23A3, SLC25A37, SLC35D2, SLC35F2, SLC38A5,
SLC39A5, SLC39A8, SLC41A2, SLC44A3, SLC47A2, SLC4A4, SLC6A11, SLC6A16, SLC6A8, SLITRK4, SLTM, SMAD3, SMAGP, SMARCC1, SMG1, SMOX, SMTN, SNRPA1, SNTB1, SNX22, SNX33, SOX4, SP100, SP140L, SPATA12,
SPATA13, SPATS2L, SPINK1, SPMIP5, SPTBN1, SPX, SRD5A3, SRGAP1, STAP2, STK17A, STRN, STX19, SVEP1, SVIL, SYCN, SYCP2, SYT8, SYTL2, TACSTD2, TANC1, TBC1D22B, TBC1D3B, TC2N, TCEA3, TCF12,
TCIRG1, TEAD2, TES, TGFA, TGFB2, TGFBR2, TGIF2, TGIF2-RAB5IF, TINAGL1, TJP1, TLCD5, TLL1, TLR3, TM4SF1, TMBIM1, TMC7, TMEM123, TMEM131L, TMEM165, TMEM265, TMEM266, TMEM63A, TMEM97, TMPRSS13, TMTC2,
TNFAIP3, TNFAIP8, TNFRSF10A, TNFRSF10B, TNFRSF10D, TNFSF11, TNNI2, TNNT2, TP53I3, TP53INP1, TPD52L1, TPRN, TPST2, TRAF1, TRHDE, TRHR, TRIB2, TRIM38, TRIM45, TRIP6, TRPV6, TSPAN6, TSPO, TTC27, TTLL10,
TUBB6, TYRO3, UGCG, UGT3A1, USP3, USP43, USP53, UTRN, VAMP5, VGLL3, WDFY2, WDR91, WNT11, WWC2, WWTR1, XPNPEP1, YAP1, YBX3, YES1, ZBTB20, ZFP36L1, ZHX2, ZNF114, ZNF217, ZNF311,
ZNF69, ZNF704

Down-regulated or lower (1236):
A1BG, ABAT, ABCC8, ABCC9, ABCG1, ABHD10, ABHD14A, ABHD6, ABI2, ACAP2, ACTL6B, ACTR10, ACTR3B, ACVR1C, ADAM22, ADAMTS18, ADARB2, ADCYAP1, ADGRA1, ADGRG2, ADGRG3, ADGRV1, ADRB1, AIG1, AK7,
AKAIN1, AKAP11, AKAP6, AKT3, AKTIP, ALCAM, ALDH1A1, ALDH9A1, ALOX12B, AMACR, AMER2, AMER3, AMPH, AMZ2, ANAPC15, ANK1, ANK2, ANKH, ANKMY2, ANKRD13D, ANKS1B, ANO5, ANP32E, ANXA6, ANXA7,
AOC1, AP1S1, AP3B2, APBA1, APH1B, APLP1, APOH, APOO, AQP3, ARB2A, ARHGAP9, ARHGEF7, ARHGEF9, ARL15, ARL3, ARL8B, ARMCX4, ARPP19, ASAH1, ASAP1, ASB9, ASCL1, ASCL2, ASH1L, ASPHD1,
ASTN1, ATAD3C, ATP5F1E, ATP5IF1, ATP6AP2, ATP6V0B, ATP6V0E2, ATP6V1B2, ATP6V1D, ATP6V1E1, ATP6V1F, ATP6V1H, ATP8A1, ATPAF1, ATRNL1, ATXN2, AVPR1B, B4GALT6, B4GAT1, BAG1, BAIAP3, BDH1, BEND6, BEX2, BEX3,
BEX4, BICD1, BICDL1, BMP5, BOLA3, BPIFC, BRD10, BRD3OS, BRINP1, BRMS1L, BRSK1, BTBD17, BTBD3, BTBD6, C11orf71, C12orf75, C14orf132, C1QTNF4, C21orf58, C22orf42, C2CD5, C6orf89, C8orf88, C9orf78, CA10,
CABCOCO1, CABP7, CACNA1A, CACNA1B, CACNA1C, CACNA1D, CACNA2D1, CACYBP, CADM1, CADPS, CALM1, CALY, CAMK1G, CAMK2B, CAMK2G, CAMK2N1, CAPN13, CAPSL, CASR, CBLN4, CCDC181, CCDC187, CCDC92B, CCNQ, CCSAP,
CD164, CD200, CD22, CD5, CD63, CD72, CD99, CD99L2, CDC42EP3, CDC42SE2, CDH12, CDH18, CDH22, CDHR1, CDK5R2, CDON, CDS2, CELF3, CELF4, CEP126, CEP15, CEP19, CERK, CERKL, CERS6,
CFAP20DC, CFAP36, CFAP47, CFAP65, CFAP95, CFC1, CFH, CHD7, CHGB, CHIC1, CHL1, CHLSN, CHN1, CHRM4, CHRNA5, CHRNB2, CHST8, CHST9, CHUK, CHURC1, CIPC, CIROZ, CKMT1B, CLASP1, CLCN4,
CNGA3, CNIH1, CNIH2, CNOT7, CNRIP1, CNTN1, CNTN4, CNTNAP5, COG6, COMMD3-BMI1, COMMD9, COQ10A, COQ10B, COX17, COX8A, CPE, CPEB1, CPLX2, CPNE3, CPNE4, CPQ, CREBL2, CRH, CRHBP, CRMP1,
CRYBA2, CSRNP3, CTNNA2, CTSL, CTXN2, CUL4B, CUTA, CYB5D2, CYLD, CYP2U1, CYSTM1, CYYR1, DACH1, DACH2, DCK, DCTN3, DCX, DDX24, DDX25, DENND2A, DEUP1, DGCR6L, DGKB, DGKG, DHRS2,
DIPK1B, DIRAS2, DISP3, DKK4, DLK1, DMTN, DMXL2, DNAAF3, DNAH5, DNAJA1, DNAJA4, DNAJC18, DNAJC6, DNER, DNM3, DOCK10, DOCK3, DPM3, DPP4, DPP6, DRD2, DSE, DUSP15, DUSP28, DYNC1I1,
DYNLRB1, DYNLRB2, DYNLT3, DZIP3, ECEL1, EDARADD, EDIL3, EDN3, EFNA5, EID1, EID2B, EIF4E, EIF4E3, ELAPOR2, ELAVL4, ELFN2, ELMO1, ELOVL4, EMB, EML5, EML6, ENAM, ENDOD1, ENO2, ENPP2,
ENPP4, ENPP5, ENSA, ENTPD3, EPB41L3, EPC2, EPHA5, EPM2AIP1, EPS15, ERICH3, ERLEC1, ERO1B, ESR1, ETNK1, ETV1, EXOC2, EXOC5, F13A1, F7, FAM110A, FAM131A, FAM133A, FAM135A, FAM135B, FAM13C,
FAM167A, FAM169A, FAM171B, FAM174A, FAM199X, FAM222A, FAM229B, FAM246C, FAM76A, FAXC, FBLL1, FBLN7, FBXL15, FBXL3, FBXO33, FBXO7, FBXW7, FFAR1, FFAR2, FFAR3, FFAR4, FGF12, FGF14, FGF9, FGFR1OP2,
FKBP5, FMN1, FMN2, FOCAD, FRMPD1, FRMPD4, FRRS1L, FSD1L, FSTL4, FSTL5, FTCD, FXYD3, G3BP2, G6PC2, GABARAPL2, GABPB2, GABRA5, GABRB3, GAD2, GALNT15, GALNT8, GC, GCG, GCGR, GCH1,
GCNT1, GDA, GDAP1, GDAP1L1, GHSR, GJA3, GJD2, GLCCI1, GLP1R, GLRA1, GLRA3, GLS2, GLT8D2, GNAI1, GNAO1, GNAS, GNAZ, GNE, GNG2, GNG4, GNPDA1, GOLM2, GOPC, GPATCH11, GPC6,
GPD1, GPD2, GPM6A, GPR119, GPR142, GPR148, GPR158, GPR173, GPR19, GPR6, GPRASP1, GPRASP2, GPRIN1, GPX3, GPX4, GPX7, GRAMD1B, GRAMD2B, GREM2, GRIA2, GRIA3, GRIA4, GRIK5, GRK3, GRM1,
GRM4, GRM7, GTF2H2, GTF3C6, GYG1, GZF1, H2AL3, H2BC21, HABP4, HADH, HAP1, HCFC2, HDAC9, HDGFL3, HDHD2, HEPACAM2, HIPK3, HLF, HLTF, HMGCLL1, HMGN2, HMGN5, HNRNPH2, HOMER1, HOPX,
HPCA, HPRT1, HPS5, HS6ST3, HSD11B1L, HSD17B14, HSDL1, HSF4, HSPH1, HTR1F, HYCC2, ICA1L, IDH3A, IDNK, IDS, IER3IP1, IFI27L2, IFI35, IFI6, IFT38, IGSF10, IGSF11, IGSF21, IL6R, ILDR2,
INA, ING3, INPP4A, INPP5F, INS, INS-IGF2, IQSEC3, IRX1, ISCU, ISL1, ITFG1, ITM2B, JAKMIP1, JAKMIP2, JAM3, JAZF1, JPH4, KAT2B, KATNAL1, KBTBD4, KBTBD7, KCNA3, KCNA5, KCNA6, KCNB1,
KCNB2, KCNC2, KCNF1, KCNG3, KCNH2, KCNH5, KCNH6, KCNH7, KCNIP1, KCNJ6, KCNK1, KCNK16, KCNK17, KCNK9, KCNMA1, KCNMB3, KCNQ2, KCTD12, KCTD7, KCTD8, KIAA0319, KIAA0408, KIAA1614, KIF13A, KIF19,
KIF20B, KIF21A, KIF3A, KIF4B, KIF5A, KIF5C, KIFBP, KL, KLF12, KLHDC8A, KLHL1, KLHL2, KLHL41, KNDC1, KRABD2, KRT222, KSR2, LCLAT1, LDB2, LDLRAD3, LDLRAP1, LEO1, LEPROT, LGI2, LGI3,
LHFPL3, LHPP, LIG4, LIMCH1, LIN52, LIN54, LIN7B, LIN7C, LINGO2, LLGL1, LMBRD2, LMO1, LNPEP, LNPK, LRFN2, LRFN5, LRRC10B, LRRC42, LRRC9, LRRTM3, LRRTM4, LSAMP, LY6H, LYRM7, LYRM9,
LYSMD2, LYST, LZIC, MACROD2, MAFA, MAGED2, MAGEH1, MAGI2, MAMDC2, MAN1C1, MAP1B, MAP1LC3A, MAP3K12, MAP3K15, MAP4K2, MAP6, MAP7D2, MAPK11, MAPRE1, MAPRE2, MAPRE3, MARCHF10, MARCHF4, MARK1, MBOAT2,
MCF2L2, MCUB, MEA1, MED12L, MEIS2, METAP2, METTL14, MFSD11, MGAT4C, MICU2, MICU3, MID2, MIMS2, MLIP, MLLT11, MLXIPL, MMP1, MMRN1, MOB1B, MOCS2, MORF4L1, MORN4, MPHOSPH8, MPHOSPH9, MPP2,
MPZ, MRAP2, MRFAP1L1, MRGPRE, MRPL41, MRPS14, MSANTD4, MTCH2, MTCL3, MTMR7, MTMR9, MTURN, MTUS2, MUC13, MXRA7, MYCBP2, MYH10, MYL6B, MYL7, MYO16, MYO3A, MYO5A, MYOZ1, MYT1L, NAA20,
NAA38, NAB1, NALCN, NALF1, NANOS1, NAP1L2, NAP1L3, NAP1L5, NAPB, NAT14, NAT16, NAV3, NBDY, NBEA, NCALD, NCAN, NCBP2AS2, NCKAP1, NCOA3, NDFIP1, NDUFA13, NDUFA3, NDUFAB1, NDUFAF8, NDUFB11,
NDUFB8, NEBL, NECAB2, NECAP1, NECTIN3, NEDD8, NEFM, NEGR1, NEK1, NENF, NEUROD1, NEXMIF, NFASC, NGRN, NHLH2, NICOL1, NIPSNAP3A, NKX2-2, NKX6-1, NKX6-3, NLGN1, NME4, NMNAT2, NMUR2, NOL4,
NOVA1, NPAS3, NPAS4, NPFFR2, NPM2, NPTN, NPY, NR0B1, NRCAM, NRG1, NRG3, NRXN1, NSF, NSG1, NSG2, NSMCE3, NTPCR, NUCKS1, NUDT3, NUPR2, NXPE3, NYAP1, OAT, OCIAD1, OCRL,
OGDHL, OLFM1, OLIG3, OPCML, OSBPL6, OTOGL, OTULINL, OXCT1, OXGR1, P2RX6, P2RY1, P3R3URF-PIK3R3, P4HTM, PALS2, PAPPA2, PARK7, PARM1, PARVB, PAX6, PCARE, PCDH17, PCDH7, PCDHA3, PCDHA5, PCDHA6,
PCDHA8, PCDHB10, PCDHB6, PCDHB8, PCDHGA2, PCK1, PCLO, PCMT1, PCP4, PCSK1, PCSK1N, PCSK2, PDE3B, PDE4D, PDE4DIP, PDE8B, PDHX, PDK3, PDS5B, PDZD2, PDZD4, PDZRN3, PDZRN4, PEG10, PEG3,
PELI3, PEMT, PEX19, PEX3, PFKFB2, PFKM, PFN2, PGR, PHACTR2, PHTF2, PIGK, PIP4P2, PIPOX, PITHD1, PKIA, PKIB, PKIG, PKMYT1, PLCB4, PLCH2, PLCL2, PLCXD3, PLPPR1, PLPPR4, PLPPR5,
PLXNC1, PNMA2, PNMA3, PNMA8A, PODXL2, POLR2C, POLR3GL, POPDC3, PPFIA2, PPFIA3, PPM1A, PPM1E, PPM1K, PPM1L, PPP1R14C, PPP1R1A, PPP2R2C, PPP3CB, PPT1, PRDX5, PREPL, PREX1, PRKACB, PRKAR1A, PRKAR1B,
PRMT2, PROC, PRPH2, PRPS1L1, PRUNE1, PRUNE2, PSMD1, PTCHD4, PTGDR2, PTGR2, PTH2R, PTPN13, PTPRA, PTPRN, PTPRN2, PYROXD2, QDPR, QPCT, RAB11A, RAB12, RAB23, RAB26, RAB2A, RAB2B, RAB30,
RAB39A, RAB3A, RAB3B, RAB3C, RAB6D, RAB9B, RABEP1, RAD17, RAD21, RADX, RALGAPA1, RAP1GAP2, RASA4, RASD1, RASGRF1, RASGRF2, RBFOX3, RBM23, RBP4, RCAN2, RCAN3, RCBTB2, REEP1, REEP2, REEP3,
RFK, RFX6, RGS22, RGS4, RGS7, RGS9BP, RHBDL1, RIIAD1, RIMBP2, RIMS2, RIN2, RIPPLY2, RLIM, RNASEK, RNF103-CHMP3, RNF146, RNF150, RNF157, RNF180, RNF227, RNF6, ROBO1, ROBO2, ROGDI, RORA,
RORB, RPH3AL, RPRD1A, RPRD1B, RPS6KA6, RRAD, RRAGD, RRM2B, RTBDN, RTL5, RTN1, RTN4, RTN4IP1, RUNDC3A, RUNX1T1, RXFP3, RXRG, RYBP, S100Z, SACM1L, SAMD11, SAMD3, SAMD5, SAMD8, SAYSD1,
SBNO1, SC5D, SCCPDH, SCG2, SCG3, SCG5, SCGB2A1, SCGN, SCIN, SCML2, SCN1B, SCN3A, SCN3B, SCN8A, SCRN1, SCRT1, SCRT2, SDC2, SEC11C, SEMA3E, SEMA6D, SENP5, SEPTIN3, SEPTIN5, SERF2,
SERINC1, SERP2, SERPINI1, SESN3, SFMBT2, SFTPA1, SGCB, SGCE, SGPP2, SGSM1, SH3GL2, SHISAL1, SIM1, SIPA1L2, SIX3, SKP1, SLC12A5, SLC16A9, SLC17A1, SLC17A5, SLC17A6, SLC18A2, SLC22A17, SLC25A12, SLC25A17,
SLC25A32, SLC25A53, SLC27A6, SLC29A4, SLC2A12, SLC2A13, SLC2A2, SLC30A8, SLC30A9, SLC35A5, SLC35D3, SLC35F3, SLC36A4, SLC38A4, SLC39A6, SLC4A10, SLC4A8, SLC5A1, SLC5A4, SLC6A4, SLC71A1, SLC7A14, SLC7A4, SLC7A8, SLC8A1,
SLC8A3, SLC9A7, SLC9A9, SLCO5A1, SLIT3, SLITRK1, SMAD9, SMARCA1, SMIM24, SMIM29, SMIM32, SNAP25, SNAP91, SNCA, SNCB, SNRNP27, SNRPN, SNX29, SOBP, SOD1, SORL1, SOX5, SPART, SPC25, SPCS1,
SPHKAP, SPINK2, SPMAP2L, SPOCK3, SPTB, SPTBN4, SPTSSB, SRD5A1, SRGAP2, SS18, SSR4, SST, SSTR1, SSTR2, SSTR3, SSTR5, SSX2IP, ST18, ST6GALNAC5, ST8SIA3, STARD3NL, STMN2, STMN3, STON2, STX1A,
STXBP1, STXBP5, STXBP5L, SULT4A1, SUMO2, SURF2, SUSD4, SV2A, SVIP, SVOP, SWI5, SYBU, SYNDIG1L, SYNE4, SYNGR4, SYNPO2, SYP, SYT1, SYT12, SYT13, SYT14, SYT16, SYT17, SYT4, SYT5,
SYT7, TAF7, TAFA4, TAGLN3, TAOK1, TBCC, TCEAL2, TCEAL4, TCEAL5, TCEAL6, TCERG1L, TCF24, TCTA, TDP2, TENM3, TENT5C, TERF2IP, TFF3, TH, THBD, TIAM1, TIMM17B, TM2D3, TM4SF4, TMCC3,
TMED3, TMED4, TMED8, TMEM106C, TMEM121B, TMEM130, TMEM132B, TMEM132D, TMEM135, TMEM150C, TMEM167A, TMEM17, TMEM176A, TMEM176B, TMEM178B, TMEM179, TMEM191B, TMEM196, TMEM200A, TMEM230, TMEM236, TMEM38B, TMEM59, TMEM59L, TMEM60,
TMEM61, TMEM63C, TMEM64, TMOD1, TMOD2, TMPRSS6, TMX1, TMX4, TNR, TOX, TP53BP1, TP53RK, TPD52, TPPP3, TRAM1L1, TRAPPC2L, TRIM37, TRIM55, TRIM9, TRIQK, TRMT112, TRPC1, TRPM3, TSHZ3, TSNAX,
TSPAN1, TSPAN2, TSPAN31, TSPAN7, TSPYL4, TTBK1, TTBK2, TTC3, TTC5, TTC8, TTR, TUBGCP5, TUNAR, TUSC3, TXNDC15, TYW2, UBE2QL1, UBL3, UBR3, UBXN10, UCHL1, UCN3, UNC13A, UNC5C, UNC5D,
UNC79, UNC80, UQCC2, UQCR11, UROD, USH1C, USP51, VAMP3, VAMP4, VAPB, VAT1L, VCF1, VCF2, VMA21, VOPP1, VPS37A, VPS41, VSTM2L, VWC2L, VWDE, WDR17, WDR47, WDR7, WNK3, WNK4,
WNT4, WSCD2, XDH, XG, XKR7, YBEY, YIPF6, ZBTB38, ZBTB41, ZC3H11A, ZC3H12C, ZCCHC12, ZCCHC18, ZDHHC2, ZHX1, ZMAT2, ZNF10, ZNF132, ZNF155, ZNF248, ZNF25, ZNF304, ZNF331, ZNF365, ZNF483,
ZNF512, ZNF540, ZNF569, ZNF585A, ZNF585B, ZNF671, ZNF76, ZNF831, ZNF860, ZNF91, ZPLD1
